# Neratinib (maleate)_A549

Organism: Homo sapiens
Source: Harmonizome dataset Tahoe Therapeutics Tahoe 100M Perturbation Atlas
Set type: drug perturbation
Association: gene-drug perturbation associations by differential expression of gene following drug perturbation
Measurement: gene expression by RNA-seq

Neratinib (maleate) perturbation in A549 cell line (Tahoe Therapeutics)

Increased expression (100):
AKAP12, IGFBP3, PDE4D, THSD4, EFNA5, MCL1, UACA, PITPNC1, GRB10, PHLDB2, DOCK5, PCBP2, SCD, GPRC5A, ITGA2, PDLIM5, POTEF, FLNB, CEMIP, STC1, AXL, MSN, EGFR, ERRFI1, AUTS2,
MAML3, LOXL2, PHLDA1, LAMC2, LIMCH1, CDH4, SLC35F3, RFFL, TANC2, MYADM, HMGA2, ZFP36, EPAS1, TNS1, TGM2, ATP2B1, PYGL, RND3, SHB, PPP1R15A, MAFK, LAMA5, EZR, MYH9, SIPA1L3,
DUSP16, BMP6, AKAP13, KANK1, CCDC88A, NHS, KLF7, TPM1, ABTB3, SAMD4A, RAD51B, RHCG, LTBP4, AGAP1, BACE2, DSPP, PSD3, USP47, ST6GAL2, FRMD6, MYO10, TCIM, DAPK1, KDM7A, TPM4,
MYO1E, VEGFA, PLOD2, PLEC, FAM13A, MICAL2, CRIM1, RABGAP1L, BCL2L1, ATXN1, RPL3, DCBLD2, MAP7, RIN2, ZFP36L1, IMMP2L, TTC28, IRAK2, NPAS2, EGR1, GNPDA1, FOXP1, PTPN12, ITPRID2, PALM2AKAP2

Decreased expression (100):
TMSB10, GAPDH, FTL, RPS19, MDM2, MT2A, ACTG1, TPT1, PTMA, RPLP1, NAP1L1, RPS24, RPL23, NAMPT, RPS16, RPL26, CYP24A1, RPS6, EIF1, SPAG9, TM4SF1, STAT1, RPL19, KRT81, RPL12,
RPS27A, IGFBP4, PABPC1, ALDH1A1, EIF4A1, RRBP1, USP3, RPL37A, SERPINE1, RPS8, NCOA7, KDM3A, COXFA4L3, RPL32, MORF4L2, HSP90B1, BIRC6, HELZ, ARL6IP1, RPLP2, RPL4, GOLGA4, HNRNPA2B1, RPL35A, RPS3,
TRIO, HSPA5, SBF2, YWHAE, MT1X, BASP1, AKR1C2, RPL13A, OGA, RACK1, HIF1A, SLC25A37, RPS21, RPL38, RPS11, NUCKS1, S100A10, WSB1, SPTBN1, RPL8, VIM, RPL11, TMSB4X, RPS5, RPLP0,
TXNRD1, HSPD1, DDX5, ABTB2, RPS13, HNRNPH1, RPS23, TOP2A, RPL31, RPL28, PGK1, TKT, RPS4X, CEP95, NPM1, PTGS2, RPL7A, VEZT, RPL34, RAB1A, ANXA2, SEPTIN2, RPL37, ITGB1, ARHGAP26
